# TRPS1 MUTATION MOUSE GSE33766 CREEDSID GENE 621 DOWN

Organism: Mus musculus (genes given as human orthologs)
Source: ChEA3 benchmark signatures
Content: genes that go down after a single transcription factor is knocked out, knocked down or overexpressed (GEO study)

Genes (298):
SCAND1, EIF3F, IGFBP3, NNAT, CPE, TNFAIP6, COX5A, RPS15A, CKS2, COXFA4, TSC22D1, TMEM165, PMP22, RPL8, IGFBP4, BASP1, UQCRC1, MYG1, BIRC5, GAPDH, METTL9, RAB1B, AHCY, MRPL16, ARL6IP1,
NDUFS3, AKR1A1, MAGED2, RPL38, ID3, EEF2, EIF4E, HSPA8, NDUFS7, ANXA5, COL26A1, NME1, SUMO2, CALR, PFDN1, CALM2, ANXA2, SRSF9, SOSTDC1, PLS3, CCT6A, BCCIP, GNG5, MICOS10, DHX15,
NTS, CAP1, PICALM, UBA2, MYL12A, HNRNPD, CIAO2A, PPP1CA, SH3BGRL, HELLS, LRRN1, RPL22, RAN, WIF1, FABP5, TRIM59, CCT5, MESD, TK1, PISD, SSRP1, PRMT1, CTBP1, RPS24, VCP,
HNRNPM, NDUFB8, POLR1D, SNRPB, HIGD2A, RPL35, EIF2S2, SLC25A3, ATP5F1E, RPL21, TWIST2, PLRG1, GPX1, PET100, BUD31, CETN3, LSM3, CCND1, RHOB, BSG, ATP5MC3, PBK, MYL9, COX7A2, RPL19,
MIF, ARL3, CD24, ATP5MK, PBDC1, PDIA6, SLC25A5, PHB2, CYC1, PENK, NHP2, PPA1, DAP, TBCB, HSPE1, GLYR1, KIF22, COX6B1, MATR3, GJC1, MORF4L1, RAB11B, BTF3, ABRACL, SNRPA1,
PHPT1, ATP1B3, PAIP1, PSMC5, DDIT4, POLR2K, PGRMC1, CDK2, HNRNPA1, CNBP, MRPL4, PLPP3, ACTR2, WNT5A, COX5B, HMGA2, XPNPEP1, CRABP2, YBX1, HP1BP3, NDUFC2, PSMB5, NDUFV2, AURKAIP1, OSR1,
NR1I4, ID1, RPS12, ELOF1, CLTC, SDHB, ATP5PF, EMG1, SNRPD2, BTG1, UBE2C, CDC42EP4, YWHAH, ATP5F1C, TMA7, RNF26, RAB8A, HMGB1, CXCL14, RPS9, TPI1, GAS1, ATP5MF, ZRANB2, LAMTOR1,
RPSA, PTGES3, RPL6, PRDX2, EIF5A, PPP4C, RDM1, SHCBP1, RPL28, PEBP1, MOB4, KPNA2, RPL23A, SEC61G, ARF1, RPS7, BUB1B, P4HB, PRDM1, PPP1CC, NDUFB5, HNRNPC, COX6A1, EGFL6, DSTN,
TCEAL9, DDX39B, NDUFB4, PHGDH, TBCA, NME2, HDAC1, GHITM, FSTL1, APCDD1, PKM, DYNLL1, SRP14, RPL27, EIF4A3, RHEB, UQCRB, HSPA5, SDC1, NAA38, RPL36AL, NUDT21, ANP32B, ALYREF, EI24,
UBE2E1, PSMC4, HSP90B1, TMBIM6, RANBP1, CFL1, DHX9, CCNA2, NEDD8, PABPC1, PSMB3, EIF4G2, RACK1, NDUFA3, RPS27A, RPL11, SNU13, RPL26, DEK, PSMA3, CNIH1, RPL41, GPX4, IMPDH2, HMGB2,
CRABP1, ITM2A, RPL36, SERPINH1, EFEMP1, LDHA, SNX17, RNF145, MARCKSL1, EZH2, RPS27L, HNRNPA3, OAZ1, UBE2G1, PPID, PDCD5, PSMD2, ATP5PO, RPS5, NUF2, PRDX1, RPLP1, EEF1B2, IGFBP2, DUSP6,
NT5DC2, ATP5PD, CLNS1A, POLR2L, IFITM2, EIF3B, TKT, RPS21, RBMXL1, HSPD1, CYRIB, NAP1L1, SOX18, RPL3, CD81, ECHS1, CDK1, CENPA, MCCC1, CTPS1, SRM, COPA, HNRNPK
